GSE156067PCOS Day7 Hs SubcutaneousAdipose
Homo sapiens, Enrichr library Diabetes Perturbations GEO 2022

Study: GSE156067
Set type: genes differentially expressed in disease samples or models against controls
Resource: https://appyters.maayanlab.cloud/#/Gene_Expression_T2D_Signatures

Down-regulated or lower (199):
ABCG1, ACHE, ACKR1, ACSF2, ACSL1, ACSM5, ACSS2, ACVR1C, ADIPOQ, ADIRF, ADRB1, AGT, AKAP5, ALDH1L1, ANKEF1, ANO5, APOC1, AQP7, ARRB1, ASPNAT, ATP1A2, AZGP1, BCL2, CA2, CA5B,
CADM3, CASQ2, CASZ1, CDH22, CHI3L2, CHIA, CIDEA, CITED1, CKMT1A, CKMT1B, CKMT2, CLMN, CPLX1, CSF2RA, CSPG5, CTAGE8, CXCR2, CYP4F12, DLAT, DTX1, ECHDC1, FABP4, FABP7, FAM209B, FAM47E-STBD1,
FCHO1, FCN1, FGR, FHIT, FOXN4, GAS2L2, GAS2L3, GIPR, GKAP1, GLYCTK, GPAM, GPAT3, GPD1, GPR34, GPT, GRAP, GRK3, GSTA1, GYG2, GYS2, HADH, HCAR2, HCAR3, HOXB6, HPGD,
HPSE2, ICA1, IL1B, IQSEC3, ITIH1, JAG2, KCNB1, KCNIP2, KLB, KLHDC8B, KLHL10, KLHL31, LBHD1, LDHD, LGALS12, LIPE, LONRF3, LPL, LRRC4C, LRTM3, LTF, LY9, MAOB, MAPK4, MCAM,
MEF2B, MGAT4A, MLXIPL, MOGAT1, MPP7, MRAP, MYEF2, MYH14, MYO18B, MYZAP, NCR1, NDRG2, NEUROG3, NKD2, NPIPA2, NR1H3, NRG2, NXNL1, OAS1, P2RY12, PALMD, PCDH19, PCK1, PDE1B, PDE3B,
PDE8B, PDZD2, PDZD7, PECR, PFKFB1, PKD1L1, PKP2, PLEKHA7, PLEKHG6, PLEKHH1, PLIN5, PM20D1, PNLIPRP3, PNPLA3, PPP1R1B, PPP1R9A, PRKAR2B, PRR18, PRRT4, PRSS50, PWP2, RASAL3, RASD2, RASGRF2, RASGRP1,
RBP4, RBPMS2, RIMS4, RNF125, RNF157, RP1, RPH3AL, RRAGD, RUNDC3B, RXRG, S100B, SCAMP5, SCGN, SCN4A, SGK2, SH2D3C, SH3TC1, SHMT1, SLC19A3, SLC25A18, SLC26A7, SLC2A4, SLC6A12, SLCO4C1, SNX10,
SOHLH2, SPARCL1, SRCIN1, STAR, STBD1, SV2A, SYN2, TCF24, TF, THEMIS2, THRSP, TM7SF2, TMC6, TMEM132C, TMEM170B, TNN, TPPP, TSHR, TSPAN13, UCP1, UCP2, UNC5C, WFDC3, YBX2
